# CRCGN016_MCF10A.WT.HP_24H:A22

Organism: Homo sapiens
Source: Harmonizome dataset Carcinogenome Chemical Perturbation Carcinogenicity Signatures
Set type: small molecule perturbation
Association: gene-small molecule perturbation associations by differential expression of gene following small molecule perturbation
Measurement: gene expression by L1000 assay

melphalan 97.94 um perturbation at 24 h in MCF10A.WT.HP (Carcinogenome)

Increased expression (1000):
CDPF1, PTGS2, LRP10, TICAM1, DUSP14, POLD4, WIF1, TP53BP2, TNIP1, STAP2, MVP, RELB, DNAJB2, HERC6, ADRB2, FHL2, DDB2, IL1B, RGS2, SAMD9, CASP7, SLC2A6, ISG15, GLRX, IRF9,
OXSR1, MX1, LSR, CXCL2, FOXO4, ALAS1, DDA1, CHIC2, INPP1, PLA2G15, TMEM50A, PHLDA3, CSRNP2, PSMD2, TERF2IP, ABHD4, HMOX1, FDXR, RAP1GAP, KCNK1, RIGI, ARHGEF2, TRIM21, NOTCH1, OPTN,
MINDY1, SRP14, TUFT1, TMBIM1, MARCHF2, TMEM59, RNF11, TMEM40, UBE2L6, IRF7, P4HA2, KDM6B, PLK3, ATF3, STAT1, HLA-G, ULBP2, IFI35, CLDN4, ISG20, TP53I3, STX4, BSDC1, OASL, TOB1,
DDX60, VAT1, PARP12, FBXO2, IP6K2, IFIT1, EPS8L2, HLA-F, GABARAPL1, SKIC2, MICALL1, IL1A, TMUB2, OAS2, NOP10, DYRK3, AEN, DDX42, CALCOCO1, PTPN6, IFI27, IL36G, MCOLN1, HECTD3, SLC25A4,
MLLT11, NFKB2, CEMIP2, TUBB6, TDRD7, IFIT3, DHRS2, TCIRG1, CANT1, HLA-B, NIT1, TOR1AIP2, IL23A, ST6GALNAC2, SESN1, NPC1, ZFP36, PLEKHM2, CDCA4, PBXIP1, IER3, OAS1, ARAP1, KCTD9, EPHA2,
MFAP2, NACAD, MAP7D1, PHKG2, ARHGEF18, ATOSB, CHMP5, NECAP2, IKBKE, NOSIP, PPP2R5B, SQSTM1, SCRN1, DAPK3, DZANK1, SHFL, PCDHA10, RMC1, GDI1, CYTH1, SEC14L2, MTCH1, CNRIP1, MAPK7, ULK1,
ZBTB17, IZUMO4, KATNIP, GRN, PDK2, CHRNB1, CRCT1, TIGAR, IRGQ, TIMP2, SP100, BECN1, DHX58, TJP1, RAB4B, TMEM132A, MAPK3, CASP9, MYL9, LGALS9C, FBRS, SLC12A6, EIF4A2, KRT34, RNFT1,
OAS3, CYTH2, RSAD2, ZBTB43, CYP2W1, VAMP1, OCA2, HIF1A, PGPEP1, ITPKC, WHRN, PSEN1, CHMP1B, BPGM, IFI6, F11R, CDK7, IL22RA1, STXBP1, FAT1, PRAF2, ZC3H12A, ACADS, RFX5, KIF3B,
PPME1, IRF6, TM7SF2, TRIM22, SERPINB7, MICAL1, ABCA7, SERPINB2, DUSP10, CMTR1, HOXB13, IL36RN, C2CD3, PEX11A, TXLNA, KRT24, ZNF14, WDR26, TSG101, GADD45A, YIPF1, GMIP, WBP1L, EHD1, KRT16,
STXBP2, INPPL1, PRSS22, SCPEP1, CYB5R2, COL4A5, LAMB3, EMP1, TNFAIP1, RING1, TBX21, MYL6, TMEM140, TRIM45, DHRS7, JUP, GDPD5, ITGAV, BORCS8, UGDH, PTHLH, SH2D2A, GOLGA8N, ARL14, TNF,
PSMB8, STAMBP, LIN37, RUBCN, HBEGF, IFI44, SFXN3, RTP4, KLHL21, TESK2, ADAM8, ATP6V1E1, RALA, TSPAN15, PMP22, ELF4, FAM13B, RHBDF2, JOSD1, SPATA20, TMEM184B, PTPN1, RABEP2, MAFF, LGALS1,
POLL, PLEKHF1, SLC12A4, BTG2, RPS27L, UBTD1, ITSN2, DENND3, MYH9, IFI44L, MAP1LC3B, CLTB, PTBP2, CX3CR1, RNF25, PMAIP1, CHAC1, PLAUR, KCTD7, BCL9, HLA-E, RHOF, NFATC2IP, G6PC2, TGFA,
EFNB1, RUSC2, PERP, PANX1, TEX14, DAZL, GMEB2, AMOTL2, TRANK1, CCS, IST1, MICA, LUZP1, TRIP4, KIAA1614, HSD17B14, GIPC1, CHKB, MAPKBP1, BAX, H2AC6, PLCB3, FBLN2, IL12RB2, C6orf89,
GTF3C1, IL1RAPL1, TNFRSF25, COL17A1, RAB9A, TES, CYB5R3, SPINT1, MUC1, MACO1, H2AC19, PHKA1, WIPI1, MMP24OS, PDCD1LG2, SLC31A2, MKNK1, APOL2, RIOK3, ASB1, WDR47, HLA-C, ZNF224, SH3GL1, GNAI1,
TNFRSF10B, SPRR2B, SIRT2, SLC2A1, LYPD3, IGFBP3, CRYBG2, BTN2A1, OLFML2A, APOL6, LMBR1L, RETREG2, MYO1E, NECTIN2, ITPRID2, CSF2, IFIH1, ADAR, DAPP1, ADGRE5, ANXA4, SS18L1, GPR87, KIF3C, LOC122526780,
DYNC1I2, WDR44, KLC1, SIRT7, NADSYN1, ATP1A2, SGTA, POM121L2, COQ10B, ZNF79, NLRX1, SERPINB8, CAVIN1, NINL, GZMM, TCEA2, SPATA2L, APH1B, ZNF668, BMP1, ZFYVE16, EGFL8, MICB, APOL1, NIPAL3,
LRIG2, SUCO, MAFK, FAM222B, PRR13, PRKCD, SGCA, PLD2, VILL, PDZD7, MTMR11, H2AB2, ARMCX3, LRRC42, CRABP2, GTPBP2, CDK11A, SFRP5, PEX16, ZNF821, GPRC5A, YIPF3, TMEM127, SLC30A4, FMNL1,
SDCBP, CTC1, CD2BP2, ST14, CHRFAM7A, SLC75A1, VNN1, KISS1, PTGDR2, SQOR, CCL20, TAF11, ERBB3, TGM1, TUBG2, CTSV, SMIM5, AQP7, DDR1, GABARAPL2, IVL, BEST1, ENPP4, LRRC41, FGD6,
SOX15, CNKSR1, MARK3, PLEKHO2, SLC37A1, TFE3, DDX5, RNF19B, KRT3, CRELD1, ZNF212, PHF21A, CTSA, ARID3B, TMEM41B, ATP2C1, ATG4A, SAP25, ABCA5, DGKA, INKA2, CDC37, SLC6A9, CRY2, COPG1,
DOHH, UBE2A, SH3PXD2A, USP18, MAST3, CDC34, KLC3, UROD, RNF220, PPP1R15A, MAP4K2, R3HCC1L, SPRR3, PIK3IP1, TTBK2, RABGGTA, LIMK2, FAM32A, IL32, CAB39L, SPRR1A, CCPG1, VPS4B, TFAP2A, AP4M1,
KAT2B, SMUG1, RALGDS, PRDM4, CNPY4, TINF2, TBC1D17, LEP, FHIP2B, CCNG2, COL1A1, TBX3, CYB5R1, TPST2, TDG, SH2B3, PPP4R1, PPL, CXCL8, LOC124906280, RHOC, OSR2, NRIP3, ADGRF1, FOLH1,
CASZ1, AP5Z1, POMGNT1, RABGEF1, TRIB1, RCBTB2, THEMIS2, MAG, CDS2, RABAC1, BIN3, GCC1, HLA-A, GOLGA8F, INSL4, IRF3, KCND1, GNL1, APBA3, NDEL1, TYK2, CSNK1E, BCL2L1, INPP5K, PKP1,
LOC127933115, STAT2, MSX2, PLEK2, GATA2, TUT1, TKTL1, MAPK13, ARFGAP3, COQ8B, CDIPT, INSIG2, CES2, GNLY, CDKN1C, ADAMTSL2, HERC5, SLC44A4, ZNF536, ESS2, NR5A1, JUND, PDLIM1, TRIM62, LARP6,
BTN2A2, ATF6B, MAP3K7CL, FBXO46, NECAP1, PDLIM2, CERS2, BCL10, TRIM5, ACTL7B, ADORA2A, DHX40, GLTP, VCX3A, UBAP1, CLUL1, ANXA11, LAMA2, EML3, SNTA1, PINK1, LMAN1L, SPAG1, RNF34, FAM117A,
ZNF750, STBD1, RNF103, AP1G1, ZSWIM8, TGFBR3, LPCAT4, QSOX1, CSRP1, ARSA, RNF10, FOSL1, ATP4B, CYTH4, AAMDC, NFE2L1, HNRNPH2, SNRNP35, CDH22, IFIT5, NGB, DUSP8, TTC39A, CXADR, MUC13,
MISP, SREK1IP1, NTN3, PCYT1B, STYK1, RAPGEF6, OR7C2, NUAK2, TRPV6, AVPI1, ERCC3, LUZP2, STAT6, FAM53C, WDTC1, GGTLC1, GCNT3, CCNE1, SERINC5, CARS1, PTGIR, SDC4, ZBTB48, DYRK1B, RAP1GAP2,
JMJD1C, HYOU1, ZNF155, EVPL, TNFSF9, PXDC1, SEC24C, PYCARD, HIVEP3, SMURF1, RTN2, HFE, ZNF136, LMTK1, SLC26A1, GTF2B, TM2D1, TRPV4, ZNF222, GRAPL, SERTAD3, ACAA1, CDIP1, CASP8, ATP8B1,
ENO3, ACHE, CEP164, DRAM1, CNPPD1, WNT7A, ATG2A, ZNF365, PAGE1, CDR2L, OGFR, CHRNG, PI4K2A, PRDX1, ELMO2, OR10H1, LRCH3, TNFAIP3, GPATCH2L, PRKRIP1, YPEL1, DHRS1, SPANXB1, ZFYVE26, TRIM13,
TRIM8, PSEN2, CELA3B, SSTR5, LHX3, DSC3, NINJ1, LRRC32, CCL3L3, CEACAM7, ELL, SLC9A1, IPPK, TNFRSF1A, IER2, RNLS, UBE2H, TBC1D31, DEPDC5, MFAP1, ATP6V0D1, SEMA3C, DNAH2, H2BC21, KRT6A,
SMAD3, TNFSF12, PLIN1, NFKBIA, HCN2, SH3GLB2, PIEZO1, PLA2G6, P2RX4, DFFA, FBN2, NBPF3, SPRR1B, SMPDL3B, ZNF133, ARHGEF5, ACTR1A, EPN2, R3HDM4, SLC6A11, TRAPPC14, GHRH, BNC1, DIP2A, NKX3-1,
S1PR5, GBX2, NBEAL2, ACLY, TJAP1, SMARCA1, ACKR4, BTBD7, HSPA4L, IFIT2, BCOR, VPS37C, SPON2, STXBP3, UBA52, AQP8, KEAP1, NPEPPS, ADGRG6, ABHD3, GFOD2, AUP1, NKX2-1, MON1B, PAF1,
SECISBP2L, FRMPD1, GSDMD, PLIN3, MYO15A, STK10, TLR3, DDX52, ATG9A, ABCC10, SP2, DNASE2, ITM2B, LYPLA2, RUNDC3A, BTG3, MAP3K9, NDRG4, ARFGAP1, NOCT, LOC102724428, ATP8B2, FURIN, ROM1, CDKN2B,
GBA1, SLC30A1, PICK1, CAPRIN2, VGLL4, TTLL7, ATG13, IGFBP6, LMX1B, KLHL24, INF2, BDKRB2, MED25, B3GALT4, CPSF4, SEMA4F, INPP5B, CPEB3, RAB11FIP5, MYH14, PFKFB4, CACNB3, LRRC8E, CYSLTR2, RTCA,
SLC6A7, AFF4, ACOT9, DDX27, TAX1BP3, NCF2, MAST2, PSMD4, MAP2K3, PPP1R11, PPP4R4, PSG3, TASL, SAA2, WDR13, CDK5RAP3, ZNF197, FKRP, ERO1B, CLDN7, MX2, MS4A12, KRT8, ACTN4, KIF13B,
MDM2, CD55, RRAS, OPRK1, SBDS, NABP1, ARHGAP4, COL9A2, ZBTB39, BAHD1, FSHB, ANGPTL4, IL24, TRADD, PACC1, ORMDL2, SLC4A8, TCP11, AHNAK2, BIK, WNT11, PRKACG, ZMAT3, NRBF2, CTRB2,
HOOK2, SYNC, IMPA1, B4GALT4, NCSTN, EGFL6, UFM1, TULP2, PLEKHA2, PSG5, NFKBIE, TPO, PODNL1, SPI1, ISCU, RHOQ, SPTLC2, FBXO28, STX11, DSG3, VPS37B, THBS3, TOM1, PTK2B, DNASE1L1,
CFLAR, TOR1B, INPP5J, MCL1, CRX, EMC7, DRAP1, HTR1F, LCAT, NUCB2, ELMO3, NPPC, COL15A1, LTB4R, ZNRF4, AKIRIN1, MAU2, FGF3, SGSM3, SCT, SYP, PLXNB3, ICAM1, DCUN1D2, TMCC2,
SAP30BP, ARG2, SLCO3A1, KLF5, CROT, TBCB, LTB, RASGRP3, RGL2, SHBG, SSTR3, DDX43, FBXL12, MYD88, MYH15, FGF20, N4BP1, UBE2Q1, RAB3GAP1, NT5C2, ATPAF2, MAP3K11, NRIP1, LOC114841035, BIRC7,
GCHFR, SPSB1, SLC35F5, PPM1D, FXR2, HAUS2, DOK7, CLTCL1, PDGFD, ZER1, RUNX1, CLPS, SLC35A3, INSL6, REC8, PI3, ARID4B, NDUFB4, POMC, POLH, CLDN17, TSC22D2, CD177, SLFN12, RBM41,
AP1G2, PNPLA6, CYP21A2, TMPRSS11D, DOK4, FES, HPSE, SLC2A11, ADAMTS2, SYNGAP1, SRSF11, UPP1, CGB8, DEF6, ZNF280A, DEGS1, PGF, ARHGEF40, CNTN2, IL1RN, IFT25, TNPO2, TTC21B, RBM22, RAB30

Decreased expression (832):
CDC20, UBE2C, TIMM9, MSRA, CCNB2, NLRP4, PSRC1, TSEN2, CCNA2, PLK1, CDK4, PSMG1, DDIT4, ASCC3, TRAP1, TOP2A, KIF20A, LBR, BIRC5, KIF14, AURKB, MCM3, MAD2L1, MRPL12, C1QBP,
CDK1, POLE2, RUVBL1, THAP11, CENPA, PGM1, HADH, ASPM, PIMREG, GALE, TMEM109, EBNA1BP2, AURKA, CDKN3, DLGAP5, CASK, HMMR, CCNB1, DEPDC1, OXCT1, KIF4A, TLCD3A, BLMH, NCAPD2, GINS2,
MNAT1, MRPL58, ACOD1, PDSS1, NCAPH, LMNB1, CBR3, ANO10, TTK, RPIA, BZW2, SLC5A6, EPHB2, CYCS, MTERF3, GPHN, CDCA3, COQ3, MRPL19, TRIP13, RPA3, METTL1, MYC, DDX10, FBXO5,
NHP2, PBK, SUV39H1, HMGB2, CDCA8, ABCE1, DBF4, DET1, PARP1, PHKB, MRPS2, KIF15, TSPAN3, LSM6, SPC25, PUS1, HSPD1, ELP4, CCNF, NUP37, OIP5, PPA2, MAP3K4, NEIL3, CD320,
PAXIP1, IMPDH2, BPHL, TPX2, SNRPA, ATRAID, TCERG1, PPARG, NOP16, EBAG9, RSU1, NUP93, GCSH, COASY, HJURP, MRPL3, FABP5, KIFC1, PFAS, INPP4B, LSM5, LOXL1, LSM2, ANAPC1, SRPRB,
TTC27, PTDSS1, UCHL5, RABEPK, IARS2, B4GAT1, MSMO1, TACC3, DCXR, RACGAP1, NUSAP1, TRIM28, DPY19L4, EPB41L2, CADPS2, RBMX, HEATR3, NCAPG2, PMS1, PARPBP, NT5DC2, CDC6, KIAA0586, BRIX1, TOMM6,
FASTKD3, GEMIN2, YKT6, NUP43, NEK2, EIF4EBP1, KIF23, EZH2, RPP40, NUP85, MCTS1, BACE2, POLR3K, APRT, PPIH, EVL, NDUFAF4, MIS18A, PALS2, KIF18B, HDAC2, LRPPRC, SLC25A10, MCM10, CKS1B,
MRPS7, CSTF3, DCTD, ZNF83, EEF2KMT, CETN3, DTYMK, ISOC2, RPL26L1, GMNN, PAM16, CENPN, ARB2A, CENPX, DDX46, NARS2, EXOSC8, CBR1, FARS2, NDC1, CCT4, SMARCC1, NUP133, RPL39L, SDHAF3,
STOML2, MRPS33, CDT1, PUM2, OXSM, RIOX2, TKT, DCK, TAC4, LSM3, MCM6, BORA, SSR3, ITGAE, FBL, USP39, SF3A3, MRPL11, EMC8, COMMD10, CDC25B, APEX1, POLA2, NAT10, ALG5,
AK4, MKI67, MACROD1, GPD1L, PYCR1, ENY2, NIPSNAP1, SHCBP1, ANAPC10, POT1, APIP, GTF3A, RPS6KA1, NFIL3, WDR12, NME4, CLN6, NDC80, TMPO, RHOT1, MAP2K5, SLC37A4, PRC1, SNRPD2, MAP3K5,
PPA1, SRMS, CTDNEP1, DLAT, HMGN4, NOP14, NUP54, MKKS, ETFB, GINS1, TMA16, PRMT3, EEF1E1, NUDT6, ZNF22, CENPM, QRSL1, MRPL17, BCCIP, THEM6, SLC25A5, NUP205, RXYLT1, FAM20B, RCC1,
FOXM1, NXT1, CEP63, ECHDC1, VRK1, ANAPC15, RFC2, TARBP1, GEMIN6, LSM4, UBE3C, FKBP5, AIFM1, ZMYM3, KIF11, KRCC1, MSH2, ATP5PO, TROAP, THADA, SSBP2, EML4, MPHOSPH6, RAP1GDS1, TFB1M,
CASP8AP2, NTHL1, PARP2, APPL1, HIKESHI, CHEK1, PAK1IP1, PRKDC, TDP1, FZD4, RIDA, TIPIN, PDSS2, ENTR1, FBXL4, CHEK2, SSRP1, STARD7, ATF6, AIMP2, HEATR1, TBL1XR1, RAN, FIRRM, IFRD2,
MCM4, PA2G4, RFC4, CGREF1, INSIG1, CEP55, WDR74, PRKCB, ATP5MC1, MRPL48, ITGB3BP, ENOX1, SPDL1, TFDP1, SEPHS1, STMN1, COPZ1, ATG5, MPZL1, PXMP2, DKC1, GMDS, MRPS22, SNRPE, SMC4,
UBE2V2, HOXA5, IARS1, POLR2G, NDUFS4, IPO4, URB2, CHRDL1, TP53RK, DNAAF2, ALG9, AIMP1, MED28, MTIF2, URI1, SNRPF, MTHFD1, IPO7, BCS1L, MTDH, TRIB2, SUMF2, AP1AR, TBC1D16, PTTG1,
PTGES3, ELAVL1, ENOPH1, MRTO4, ALG3, PPP1R14B, MRS2, EIPR1, MRPS16, SET, MELK, UFSP2, NETO2, CD44, EIF2B3, SYNCRIP, SCAP, TBP, RMI1, LYRM4, UBR7, COX16, RAB20, WDR43, RPRD1A,
TRIM27, KAT8, GRPEL1, RNF130, DNMT1, COQ2, HSPA8, UXT, SMARCD2, CENPF, VDAC1, FRG1, RWDD1, SNUPN, DUS1L, SLC38A6, TPK1, MRPS18B, TTC19, RRP15, CUTC, EXOSC5, HSD17B10, TSFM, SRSF7,
SCML1, MRPS30, ENO1, HAUS4, NSD2, SDAD1, EXO1, TRMT61B, RUVBL2, DNAJA3, MTPAP, TRAPPC2L, HMGB1, MSH6, NUBPL, COX10, ENPP2, ATIC, CUL1, TMEM176A, ZFAND1, ACY1, MAK16, POLR2I, CCDC102B,
NPM3, OSGEPL1, SMYD2, NPM1, RFC3, IRX5, SCARB1, CBX5, NUBP2, GPSM2, ZMYM1, TRMT5, UBE2S, G6PC3, LIPT1, SNRNP25, CNIH1, SPAG5, RBM14-RBM4, DHRS4, NUDT21, DDX50, TCFL5, HACD3, MRPS17,
NDUFB6, DNAJC15, PSIP1, TIMM8A, IMP4, ATP5F1A, ANP32B, NIF3L1, SCRG1, FANCC, BRD7, UQCRC1, MCUB, MAPKAP1, AXIN1, MSH5, ZZZ3, FAF1, TMX1, ADSL, RXRA, MCM5, EIF4A3, NIPSNAP2, EXOSC9,
COA1, CDC7, SLC25A40, NUFIP1, GNPDA1, MLH3, TFAP4, ECT2, NDUFA10, WWOX, HNRNPF, KIF18A, FAM216A, NOLC1, POLA1, G3BP1, AK6, ZNHIT3, SKIC8, ERCC8, DCPS, GLOD4, SPTSSA, SEPTIN9, UTP20,
CCDC51, ETV1, MTHFD2L, MRPS35, POLE3, MDN1, RMND1, CYREN, ELOVL6, CKAP2, CYTL1, RTRAF, WARS2, IMPDH1, KCNE4, CISD1, CENPU, JADE2, SSR1, SMYD5, TASOR, PDF, ATG3, SNX17, XYLT1,
C1QTNF3, SRD5A1, MOCS2, TWNK, CR2, SNX5, TOP2B, NAA15, SEC13, DPYD, PYCR3, CBX3, ZNF26, PUM3, SRP72, TBC1D5, NUS1, DHFR, MCM9, TUBGCP4, TMX2, MCCC2, TIMM10, PRMT1, GOLT1B,
ASF1A, PAICS, ATAD2, NSMCE4A, NAA10, PCCB, NOAZFP, GAR1, BACE1, EIF3E, THOC7, BCHE, AGMAT, MRPL16, SPRY2, SLC2A4RG, TMEM39B, RSL1D1, ASF1B, HGH1, CLOCK, ZBTB16, PLXDC2, MRPL23, PTK2,
ACP6, H2AZ1, HLA-DRB4, TIPRL, CCT6A, TMEM243, NSA2, IPO5, AKAP7, NMD3, HSPBP1, MLST8, MYBL2, RRS1, KIF20B, GP1BA, GNL3, CD58, CPSF6, SKA1, STAC, HS3ST3A1, HNRNPDL, ST3GAL6, RAD50,
SF3A1, RRP9, DEK, NUCKS1, NNMT, ERCC6L, DYNC2LI1, FHL5, NOC3L, CKS2, SLC35F2, ARHGAP15, PDCD2, SMYD3, PNO1, SNRPB2, LDAH, NABP2, FN3KRP, HMGB3, CDKN2A, HOXA2, LOC128966622, ZDHHC6, OXLD1,
RPP30, MPHOSPH9, LRRC20, ZBTB24, MED27, MRM2, TMEM131L, PRPF19, YIF1A, DPH2, ERAL1, RNF113A, GIN1, SAP30, CPVL, NUDT1, SLC27A5, CCL21, VAC14, COL4A2, STOML1, HMG20A, RPS5, MRPL37, LIAS,
TRA2B, RPP25, NQO2, ABCC4, DARS1, ADORA2B, WDR3, CEP83, PROS1, HNRNPAB, HDHD5, DHODH, CDC25C, WDR70, SERPINH1, TBC1D4, NLE1, DDX18, CHL1, AUTS2, GEMIN4, TMEM267, RTCB, NES, PREB,
TPM4, TSC22D3, MRPL35, GSPT1, ARL6IP1, CNDP2, TFB2M, CCT5, SIGMAR1, BRD3, DUS4L, EMD, PPRC1, NUDT3, NPR2, TSKU, HBG1, GMPS, SDHD, APOO, GFUS, GALP, KYAT3, GNG4, NSMAF,
TUBGCP3, RANBP1, DPH5, NUP155, OSGEP, PUS7, UROS, INTS13, BATF3, TEX30, AFG3L2, HEMK2, IGFLR1, JADE1, TMEM38B, ATF7IP2, CMC2, PLGRKT, SMARCB1, EIF2S1, APTX, SRBD1, YEATS4, VEGFB, BOLA1,
GTSE1, FHIT, DARS2, REV1, FCER2, SLC16A7, CCNC, HAVCR1, LYSET, CDK8, TYW2, MCUR1, TMEM100, PRPF8, NFYB, CCDC59, AGPS, BUB1, ZNF16, CRMP1, TXNL4A, CYP2R1, PRR3, HAUS7, GTPBP6,
MYCBP, FCER1A, DNASE1L3, MTRR, CAMKMT, RNASE6, TP53, PSMG2, GET1, PROSER1, MAT2B, GTF2H5, SLC25A32, WASF1, MCRS1, NBAS, SNRPB, TNIK, BCKDHB, MDC1, LSM12, UTP11, LOC112694756, BOP1, DDN,
MPC1, FZD7, SETD5, MGA, FRAT2, EIF3B, PEX12, SSBP1, MKRN2, PTMA, PIGF, ANKRD17, MGAT4A, ALG8, DNAJC24, KYAT1, SHMT2, SLC25A13, GTF2A2, PUS7L, ZNF184, TRIM44, GART, APOM, THYN1,
TMED10, INTS14, TRMT11, PPP2R3C, PHOSPHO2-KLHL23, TK1, LONP2
